# PALM3

Organism: Homo sapiens
Source: Harmonizome dataset CM4AI KOLF21J CRISPRi Gene Perturbation Atlas
Set type: gene perturbation
Association: gene-gene perturbation associations by differential expression of gene A following perturbation of gene B
Measurement: gene expression by RNA-seq

Increased expression (274):
SCNN1D, KIRREL2, TEX13B, OIT3, TNIP3, CHRND, PXT1, KRT86, PCDHA7, PINK1, PIK3C2G, NPFF, FXYD3, NPIPB7, DHRS9, SOAT2, RRH, DYNAP, GRM6, RPA4, CELA2A, HAO2, S100G, DUSP8, FBLN7,
SHCBP1L, SGPP2, GJB5, ELFN2, CEP295NL, FOLR2, EIF2S3B, ASB10, SIGLEC1, DEFB108B, ASPA, TNFSF10, TCAF2, SLC9C2, RFX6, RHO, ATOH1, VSX1, PRDM12, MYO1A, HMX1, CCN5, MPP4, TMEM132C, NPIPA8,
LRRIQ4, ADAMTSL5, GNAT3, OR2AJ1, H2BC1, H1-6, KCNE4, PSCA, SOWAHB, LGI1, GMNC, FGF7, ASIC3, HPR, WNT11, TRIM63, TEX101, PTGDR2, DOK2, MTNR1B, PCDHA2, PVRIG, SCN10A, ANXA10, TSPAN1,
LRRC72, PABPC1L2B, SYT15, UGT2B4, GSC, MAGIX, RNF113B, SH3TC1, TLR7, SYCP2, OR1C1, PRELP, NXPH4, PGAM4, ABCC12, DNASE1L2, CAPNS2, ZAR1, CASP5, GBP6, SCGB3A1, IL22RA1, DNAAF1, PIGZ, SLC25A2,
GPR75, LAPTM5, FAM90A26, SLC6A18, CD93, CDH5, KRT80, OR10A3, OPRK1, C2CD4B, NUPR1, MUC13, BCO1, TEX53, HTRA4, TEKT2, DHH, CYP26B1, RGCC, ENTPD8, SPEGNB, DQX1, BTNL3, RESP18, LRRC8C-DT,
STRIT1, SMIM47, PRM1, TPSB2, CPA3, CBX8, KLHL6, EMILIN1, MYADML2, FAIM2, POU4F1, CITED1, PLA2G2C, KCNA4, PCDHAC2, PPP1R27, CLEC18B, EOMES, LOC124906892, SLC38A8, CATIP, GOLGA8T, CHRNA1, UTS2R, UTS2B,
TG, C7orf33, LOC107986837, OTOP2, CTSS, NPY2R, SRARP, GREP1, CD177, ASCL2, NFILZ, SLC7A4, CATSPERZ, MLC1, CLCA4, LY6G6D, IL17B, GPRC5A, OR10G4, AJM1, TGM1, PADI6, PPP1R3A, DMTN, DNAAF6,
ZNF366, CCDC152, ABRA, CCL27, G6PC2, FAM180A, NR2F2, ELOA2, FBXO39, ANGPTL3, OR6B1, PRG2, ERMN, PITX2, H4C14, SLC28A1, MAPK8IP2, PRSS27, ZNF641, VTI1A, PPP1R14C, SIRPA, GRIN3B, F5, P3H2,
ORMDL3, PIP5K1C, RHOBTB2, ZNF550, PGAP6, IL17RC, ARL2BP, UNC5CL, TRIM21, GAN, BORA, MAP4K4, RASD1, ADRB2, NGFR, ACADM, HAPSTR1, BBS1, MTCL2, ATAD2B, NAV3, RPAP3, H2AC7, NDRG3, BEST4,
PANX2, PPFIBP1, SPNS2, PPM1J, DYNC1LI2, CHRNG, CCN6, PMP2, STXBP2, TSPAN5, PPP1R16B, MSH6, WDR44, ZBTB43, TMEM179, CLPSL1, FAM209A, CA1, METTL25B, IVD, KATNAL2, USP16, UBR5, ABHD12, WDR43,
CLDN11, CHMP6, PRRG2, N4BP1, AK9, PHF5A, NFASC, DCPH1, ENAH, PTPN5, HAAO, HYAL1, FILIP1L, TCEANC2, MEF2D, RASGRF2, PPM1H, RIMS4, GPKOW, JAG1, UBE2V1, SH3RF3, XKR5, ZNF138

Decreased expression (107):
MAGEL2, BATF3, XK, ALKBH6, MAMDC4, RUNX1T1, ARID5B, LYPD3, PROM2, ECM1, MORN5, SCIN, ZNF703, HMX2, CXCL16, ERVFRD-1, CD5, LRRC38, FGF21, DRICH1, DKK2, FOXR1, GNRHR, CTRL, HSD17B13,
EGR2, MATCAP2, DERPC, KASH5, TRPC7, MEIOSIN, ITGA11, SPEF1, SLC2A5, HSPA1L, PAX6, E4F1, PDGFB, GPHA2, ADAMTS8, GFOD2, KLHL3, ARL5B, CETN3, CYP4Z1, PKLR, RASGRP3, GNG3, TCP1, HTR1A,
EYA1, OAF, ISOC1, ATP5MC3, IFFO2, PHYHIPL, DNAH10, RPS6KB1, SLC44A4, CAMK1G, NHLRC1, POU5F2, MOXD1, ZNF555, CMTM7, D2HGDH, DSN1, SMG9, USP8, ISCA2, ATP6V1F, CDR2, MRAP, H1-0, PIGG,
CPOX, ST6GAL1, PFN2, CBR4, LUC7L3, ADGRV1, PHF21B, C1QTNF1, BEX5, PSMG4, B3GALT1, PPP2R3A, CPNE2, CRISPLD1, ZNF677, SPCS1, KLHDC3, YLPM1, C4orf33, OTX1, C6orf118, TMED1, PDE8B, PLBD1, RSU1,
DYNLT5, HACD2, ZNF26, SEMA6A, RBMS3, MCOLN1, URM1
